Gene set: Budesonide_NCI-H1573
Species: Homo sapiens
Database: Harmonizome dataset Tahoe Therapeutics Tahoe 100M Perturbation Atlas
Description: Budesonide perturbation in NCI-H1573 cell line (Tahoe Therapeutics)
Set type: drug perturbation
Association: gene-drug perturbation associations by differential expression of gene following drug perturbation
Measurement: gene expression by RNA-seq

Increased expression (100):
EGFR, GAPDH, PDE4D, MT2A, THSD4, SIPA1L1, MAML3, EFNA5, MAP2K1, PITPNC1, TANC2, ATP11A, MCTP1, AHNAK, SMYD3, DOCK5, TMSB10, FOXP1, SHANK2, TMTC2, SCEL, LAMA4, HSP90B1, LRBA, RAD51B,
EGR1, LMO7, PTPRM, MAP4K4, SRRM2, OSMR, MCL1, LPP, TBC1D8, CMIP, PHLDB2, RALGAPA2, DNER, INTS6, ANK3, EXT1, SUMF1, AKAP13, GPHN, LRP12, MACF1, ABL2, SLC7A11, TRAPPC9, PDLIM5,
FAF1, EPAS1, FRY, SLC26A2, CUX1, CES1, TES, PLEC, VCL, UBE2E2, DOCK1, TJP1, ANKRD17, BCAR3, UGGT2, PACSIN2, PYGL, IGF1R, CCSER1, BLZF1, SEC61G, SLTM, LANCL2, MLKL, NFKB1,
BABAM2, HM13, CST3, LGALS12, TRIP12, GBE1, FARP1, JMJD1C, ANKRD11, TNFAIP8, IMMP2L, NEDD4L, TNRC6B, PTPN12, RPLP1, TAS2R14, FKBP5, SHC1, RABGAP1L, NEBL, PTK2, FNDC3B, VPS13B, RNF149, GOLGB1

Decreased expression (100):
ERO1A, NDRG1, RICTOR, ARRDC3, ASPH, CYP24A1, PTGS2, ATP1B1, TXNRD1, FAM13A, FHIP1A, NGLY1, SEMA4B, SCD, OGA, RBPJ, CPE, IGFBP3, H1-0, SEMA3C, ANKRD10, GRB10, LRP1B, WDR45B, SMG1,
ABLIM1, MATR3, UBC, USP53, MSMO1, PTMA, RAB27B, HOOK2, SLC5A3, KMT2E, UVRAG, NPTN, PPP2R2A, TENT5A, PTPRJ, AP1S3, TKT, HILPDA, MARF1, NFKBIA, BMP7, CPEB2, PPP1R15B, DSCAM, ATP2B1,
HBP1, TPD52, HERC4, MAP3K2, EYA2, MGAT5, TMEM165, CEMIP, MXI1, PAPOLA, NDUFV2, UBE2O, CYLD, CAMK2D, GNPDA1, RNF19A, ARL8B, GULP1, KANSL1, SOD2, PPTC7, GLS2, HNRNPU, MPZL2, KLRD1,
PDE8A, GADD45A, WAC, ZC3H15, INSIG2, KIAA1217, GPCPD1, PDPK1, NHS, HMGCS1, ZFC3H1, GPBP1, ADGRF1, FXR1, IFNGR2, SQSTM1, ABTB2, RPS6KA3, ARL6IP1, SLMAP, S100A6, AFF1, USP3, BHLHE40, RYBP
